Gene list: SPOCK1
Species: Homo sapiens
Database: Harmonizome dataset LINCS L1000 CMAP CRISPR Knockout Consensus Signatures
Description: sparc/osteonectin, cwcv and kazal-like domains proteoglycan (testican) 1. This gene encodes the protein core of a seminal plasma proteoglycan containing chondroitin- and heparan-sulfate chains. The protein's function is unknown, although similarity to thyropin-type cysteine protease-inhibitors suggests its function may be related to protease inhibition. [provided by RefSeq, Jul 2008] (NCBI Entrez Gene Database, 6695)
Link: https://ncbi.nlm.nih.gov/gene/6695
Set type: gene perturbation
Association: gene-gene associations by differential expression of gene A following perturbation of gene B
Measurement: gene expression by L1000 assay

Increased expression (250):
ZDHHC6, TM9SF3, EPHB2, NUSAP1, ID1, ENC1, KIF20A, CCNB1, COL6A1, XIC, SIRT3, C7, FOXF1, WNT5A, CRLF1, TTC3, SRSF6, LARS1, CA9, IMPDH2, MMP12, PTTG1, KIF11, TRMT5, CPSF1,
PLAT, FCGBP, SPRY2, HAPLN1, COL6A3, SLC39A6, PALLD, NUCKS1, FERMT1, CENPF, COL1A2, AURKB, PTCH1, BUB3, NES, MKI67, ABCC3, GOLGA8A, HELLS, VEGFA, IGFBP4, CEP55, SMC1A, DLGAP5, PTK2,
GTSE1, IKZF1, AKR7A3, NTS, TBL1X, ID3, CLEC11A, ACSL5, HMGB2, MXI1, S100A2, PRKCA, UBE2S, ENG, HSPA8, ACAT2, SCD, CNN2, ZBTB18, SLF2, LMNB1, SORD, COLEC11, MYRF, HOXB6,
FZD2, TMEM106C, PFKL, SUCLG2, POLG2, ADAM19, PDIA3, GALNT10, SLC7A5, RRM1, MDFIC, CDKN2A, EIF2S3, SRSF1, TGFBI, P3H2, PRPF4, COL6A2, FKBP10, PBK, SRPRA, CDC42BPB, MXRA7, SDC2, SEMA3C,
ITGB3BP, SLC25A37, TMT1A, DCXR, COQ2, CHST2, PPID, COX15, DHFR, RBM34, MET, GPSM2, HNRNPD, GPAA1, PKM, STT3A, ENO2, CRYBG3, SUSD4, TP53, BNC2, ADORA2B, TUBGCP4, BGN, TFRC,
KPNA2, EEF1D, NPM1, KCNN4, CSK, SHCBP1, IGFBP5, ALDOA, KIF20B, B3GNT1, NCAPD2, NHERF1, RBBP7, RPA3, AGRN, DEFB4A, TOMM20, PDLIM7, DIRAS3, DDR2, HMMR, ANXA10, TPBG, HP1BP3, SPDL1,
SFRP1, ARHGAP19, NQO1, RAB25, GINS2, MDC1, STK17A, HNRNPA2B1, CKAP2, ENPP2, BIRC5, LPCAT1, NDP, MTHFD1, BANK1, RXRA, CCNI, MAP2K6, IL2RB, GAA, GLO1, TMX1, EMILIN1, CTSW, ICMT,
BLNK, LOXL2, DBF4, AKR7A2, WDR6, KIF14, NR2F1, ASPM, OLFM1, NUMA1, RFC2, YIPF5, PDZD8, DPY19L1, DOCK10, SET, STUB1, RHOBTB3, CD82, KLF5, LY9, ECHS1, SRRM2, PSRC1, NBPF10,
ID2, AOC1, NPM3, SCRIB, NCAPG2, SCARA3, KIFC1, BHMT, CCNA2, DDN, LUC7L3, CCR5, TTPAL, CYP3A5, DYNC1LI2, INSIG1, ANKS1B, SLC7A1, ZNF589, STX1A, SMS, SLC16A3, STEAP3, GPM6A, LMNB2,
DUOX2, PGAM1, UBE2G2, PRPSAP1, MXRA8, H2AZ2, NUP85, CDCA4, ERAP2, NELL1, ASPH, DLG5, TYRO3, PIMREG, SLC37A4, HLA-DPA1, GGT5, CCNF, CIRBP, EIF4G1, PPP3CB, PTPN2, NOTCH3, TMEM14A, DCK

Decreased expression (250):
MAP7, FABP4, IFI27, SCGB2A2, RPS4Y1, DNMT3A, S100A8, TCIM, SYNGR3, BEX4, ATF3, AQP3, MX1, AQP1, MFAP5, DCN, EGFL6, EFNA1, ADH1B, AZGP1, DNAJA3, HSPA1A, TSPYL5, CRISP3, TPD52L1,
ISG15, ALDH1A1, GNAS, IFIT1, CD36, S100A9, FGF13, KRT15, ASPN, MT1M, ISG20, NPY1R, HBB, TNFAIP6, SCGB1D2, APOD, GREM1, PROM1, PCK1, PERP, HSPA2, IFI6, SOX11, HOPX, GLOD4,
TSPAN13, MYO6, CXCL14, KCNS3, ADIPOQ, LAMP3, CD55, PPL, USP7, LTF, TPPP3, OXTR, CFB, DRAM1, TAC1, TM4SF1, CXCL11, PLA2G4C, RAPGEF5, ABCA8, TNFSF10, RSAD2, PDGFRL, FGB, HTATIP2,
CYB5A, DEPP1, CRYAB, IFIH1, CYP4B1, H2BC5, SORBS1, SPAG6, SPOCK1, CMAHP, GPC4, TOX3, ANXA1, ACKR3, FLRT3, ZDHHC11, FXYD3, DNAJB1, CCN3, NAMPT, GCH1, MS4A4A, NUPR1, S100A14, ACAA1,
COBL, NOX4, CXCL10, C1orf115, CSTA, ACYP2, FGG, S100A10, KLHL24, PARD3, GRB7, RRAGD, IRF6, AMACR, TMEM140, CASP10, TRIM22, KLF11, PARP12, FBLN2, SMPDL3A, DCLK1, IFITM1, MSMB, ABCB1,
GUCY1A1, UBE2L6, SLC1A1, RIGI, NRIP3, TIPARP, OPTN, PPP1R15A, GIMAP6, UCHL1, NIBAN1, EIF1AY, MYO1C, CYB5R2, COL15A1, RNASE1, SERPING1, SCPEP1, COCH, HERC6, COL10A1, MVP, TUFT1, OAS1, PRSS8,
GADD45A, ANXA4, PELI1, ECM2, ST6GALNAC5, EIF2AK3, ADGRG6, BBOX1, RNF103, ESRP1, ARMCX1, ME1, CELF2, RORA, DKK3, NDN, HERC5, NRCAM, RAI2, CHRDL1, SCGB2A1, SFTPD, FN1, SNX10, ARHGAP29,
COBLL1, FNDC3B, RBPMS, TACSTD2, WASL, GALNT14, STK26, IRF7, TPD52, LCP1, MFSD6, POLR2D, GPX3, KLK5, FKBP11, MERTK, RET, BAZ2B, IFI44L, AGT, GPNMB, DPP4, CTSK, PXDC1, DNAJC6,
OAS3, HSPA6, IL1RN, NUP58, MREG, CLEC3B, BMP7, FOXN3, MYO1B, CLIC5, CCND2, PLXNC1, FOSL2, FABP5, KANK1, TFEC, LPIN1, LIMK2, CLDN7, MX2, PTER, MAP1LC3B, GAL, SIKE1, YBX3,
SLPI, MCOLN1, DDX3Y, CEBPD, MMP7, CPA3, RRAGC, STK38L, NEDD9, PLIN2, SYT1, OR7E14P, RGCC, AMDHD2, CD163, TDRD7, PLCB1, DPT, HEBP2, QDPR, HSD17B2, ETNK1, ACKR4, MGAT4A, VCAN
